Set: BRD-K94012289_OSI-027_LNCAP_3_h_3.33_um
Species: Homo sapiens
Database: Harmonizome dataset LINCS L1000 CMAP Signatures of Differentially Expressed Genes for Small Molecules
Set type: small molecule perturbation
Association: gene-small molecule associations by differential expression of gene following small molecule perturbation
Measurement: gene expression by L1000 assay

Increased expression (34):
C1R, C7, CCN5, CCNG2, CFD, CITED2, DEPTOR, EIF5A, FZD7, GAL, GBP2, GPM6B, HBP1, KIAA0753, LMBRD1, ME2, MXI1, NFIB, PBX3, PCNA, PRKAR2B, RAB13, RABGAP1L, SFRP1, SOX4,
TCF7L2, TENT5A, TFPI, TPR, TRIM2, TXNIP, VCAN, YBX3, ZNF292

Decreased expression (41):
1060P11.3, AGR2, AGT, AMD1, CA12, CAMK2N1, CEACAM1, CEACAM5, CEACAM6, CHAC1, CLDN4, CXCL8, DDIT4, DEFB1, DKK1, EEF1A2, EMX2, EZR, GAD1, HSPA2, HSPB8, LDLRAD4, MAT2A, MME, MMP11,
NEBL, PFN2, PIR, PMAIP1, PPP1R16B, PSAT1, PTGDS, RGCC, RGS1, RRS1, SCML1, SERPINA1, SNAP25, SPP1, STC1, TUBB2A
